Set: CPC005 MCF7 24H-digitoxigenin-10.0
Species: Homo sapiens
Database: Enrichr library LINCS L1000 Chem Pert
Set type: genes differentially expressed after treatment with a drug or compound
Resource: https://clue.io/

Up-regulated or higher (71):
- AASS (aminoadipate-semialdehyde synthase)
- AGO2 (argonaute RISC catalytic component 2)
- AMDHD2 (amidohydrolase domain containing 2)
- ANKRD10 (ankyrin repeat domain 10)
- APOO (apolipoprotein O)
- ATP5F1D (ATP synthase F1 subunit delta)
- ATXN10 (ataxin 10)
- BAP1 (BRCA1 associated deubiquitinase 1)
- C1orf54 (chromosome 1 open reading frame 54)
- C1QA (complement C1q A chain)
- CACNA1G (calcium voltage-gated channel subunit alpha1 G)
- CAPN10 (calpain 10)
- CASP10 (caspase 10)
- CCND2 (cyclin D2)
- CD44 (CD44 molecule (IN blood group))
- CD6 (CD6 molecule)
- CDH15 (cadherin 15)
- CETN1 (centrin 1)
- CHD8 (chromodomain helicase DNA binding protein 8)
- CLDN7 (claudin 7)
- CLEC10A (C-type lectin domain containing 10A)
- COX7C (cytochrome c oxidase subunit 7C)
- CPLX2 (complexin 2)
- CPSF6 (cleavage and polyadenylation specific factor 6)
- CRELD2 (CRELD disulfide isomerase 2)
- CUL9 (cullin 9)
- CYP51A1 (cytochrome P450 family 51 subfamily A member 1)
- DCTN2 (dynactin subunit 2)
- DDX31 (DEAD-box helicase 31)
- DPM2 (dolichyl-phosphate mannosyltransferase subunit 2, regulatory)
- ECH1 (enoyl-CoA hydratase 1)
- EDEM3 (ER degradation enhancing alpha-mannosidase like protein 3)
- ELN (elastin)
- EPS8L1 (EPS8 signaling adaptor L1)
- FAM234B (family with sequence similarity 234 member B)
- FBXW10B (F-box and WD repeat domain containing 10B)
- FPGS (folylpolyglutamate synthase)
- FRY (FRY microtubule binding protein)
- GDF10 (growth differentiation factor 10)
- HAUS5 (HAUS augmin like complex subunit 5)
- HBB (hemoglobin subunit beta)
- HCG4B (HLA complex group 4B)
- HFE (homeostatic iron regulator)
- HNRNPA3 (heterogeneous nuclear ribonucleoprotein A3)
- HUS1 (HUS1 checkpoint clamp component)
- ITCH (itchy E3 ubiquitin protein ligase)
- JUN (Jun proto-oncogene, AP-1 transcription factor subunit)
- LDB3 (LIM domain binding 3)
- MMP11 (matrix metallopeptidase 11)
- MPIG6B (megakaryocyte and platelet inhibitory receptor G6b)
- MTMR2 (myotubularin related protein 2)
- MVB12B (multivesicular body subunit 12B)
- NPHS1 (NPHS1 adhesion molecule, nephrin)
- PLPBP (pyridoxal phosphate binding protein)
- PLXDC1 (plexin domain containing 1)
- POU5F1P4 (POU class 5 homeobox 1 pseudogene 4)
- PSMA2 (proteasome 20S subunit alpha 2)
- PTPRF (protein tyrosine phosphatase receptor type F)
- RACGAP1 (Rac GTPase activating protein 1)
- RGL2 (ral guanine nucleotide dissociation stimulator like 2)
- RGS10 (regulator of G protein signaling 10)
- SARDH (sarcosine dehydrogenase)
- STUM (stum, mechanosensory transduction mediator homolog)
- SUB1 (SUB1 regulator of transcription)
- SYDE1 (synapse defective Rho GTPase activating protein 1)
- TNFSF18 (TNF superfamily member 18)
- TRAM2 (translocation associated membrane protein 2)
- TXNRD2 (thioredoxin reductase 2)
- VWA7 (von Willebrand factor A domain containing 7)
- WASF3 (WASP family member 3)
- ZBTB3 (zinc finger and BTB domain containing 3)

Down-regulated or lower (63):
AMH SOS2 HLTF CALM3 CLUL1 CAPN9 HBQ1 MOG DNAJB2 ALPK3 CYP2W1 PAK6 KYAT3 NPRL3 DEFB1 EXTL1 CDC6 ID2 NRIP1 AKR1C1 SMNDC1 ABHD6 HFE SHLD2 EHMT1
ZNF10 ARID5A H2BC8 SKIC2 CANT1 IPO13 STXBP2 FAM120A ASMT EIF1 CDH6 IL6ST HSPA1A CYLD GGA2 CRY1 POLD4 ABHD2 ELAVL1 UTP25 DECR2 CLDN18 FAM53B GZMK DOCK9
GPR161 CALM1 COPB2 CRB1 FERMT2 DTX2 EML3 CLTB BMAL1 CDC14B CRYBB1 CCL5 P2RY13
